# Fenofibrate_SNU-1

Organism: Homo sapiens
Source: Harmonizome dataset Tahoe Therapeutics Tahoe 100M Perturbation Atlas
Set type: drug perturbation
Association: gene-drug perturbation associations by differential expression of gene following drug perturbation
Measurement: gene expression by RNA-seq

Fenofibrate perturbation in SNU-1 cell line (Tahoe Therapeutics)

Increased expression (100):
EEF1A1, ADAM10, PKM, ITGB1, FLNB, ECT2, EZR, PDGFC, PDE4D, ZNF292, CCNL1, YAP1, UBC, RTN4, RPL3, TMSB4X, EIF4A2, GBE1, SQSTM1, PPP2R2A, KMT2C, RHOA, CAMTA1, HUWE1, DSCAM,
QKI, PRELID2, RSRC2, OGA, UBR5, TXNIP, PPP1R15A, HSP90AA1, ERO1A, MKLN1, ZNF608, SLC38A2, CUL3, HNRNPA2B1, CD55, HNRNPU, ANKRD36, EEF2, PLPP3, AHNAK, KDM3A, TBL1XR1, ADAM9, KDM6A, GLS2,
PICALM, OLA1, RAD21, MDM2, ANKRD12, RB1CC1, APP, RBM39, NAMPT, RAB3GAP1, BRWD1, POTEF, YWHAE, TBC1D5, PPP3CA, TBC1D22A, PTK2, EML4, NFKB2, APLP2, EEF1G, TFG, ELOVL5, YEATS2, HIVEP2,
YTHDC1, VMP1, TLK2, TPR, CNOT1, RBM25, SRPK2, CSDE1, CHD1, MYL6, ADAR, TNKS, MARCHF7, NBAS, HNRNPR, HSPA8, BNIP3, USP24, USP34, SPATS2L, SFTPA2, LUC7L3, TGFBR3, MACROD2, SPTBN1

Decreased expression (100):
RBMS3, CPED1, PDE4B, B3GALT1, FOXP1, GAPDH, HSP90B1, ENOX1, PTMA, BPTF, INPP4B, IARS1, BMP10, TNFRSF11B, PABPC1, VCL, PDE7B, NPAS2, SLC1A3, ZMYND8, SEMA3A, MTHFD1L, ZNF438, SOX6, NFE2L2,
CYB5B, CUX1, GLI3, ANKRD17, TTC3, RPLP0, EGFR, TAF1D, CRPPA, HIBCH, SLC5A3, DPYD, VDAC1, MTAP, KHDRBS1, MLIP, PRSS23, TCF7L2, PRG2, PDIA3, EIF4G3, LARP1, MINDY2, NEBL, GNB1,
NT5C2, CACNB4, HSPB1, RPL7A, MTDH, NR6A1, DLG1, CRIM1, NUCKS1, S100A6, ZCCHC7, PLCE1, COMMD10, AEBP2, UNC13A, FAF1, ACACA, S100A4, RIGI, RPL7, RPL12, PATJ, TEAD1, BCL2, CTIF,
PFN1, KIF5B, PHACTR2, SLC7A1, PKP4, ONECUT2, NAP1L1, SLC39A14, JMJD1C, LIMD1, NBEA, ROCK2, IFIT2, PWWP2A, RYR2, ALDH1A2, ARID5B, ALDH3A2, HSPD1, AHI1, KDELR1, BICD1, LPP, RBM8A, ELOVL6
